Procainamide (hydrochloride)_NCI-H1792
Homo sapiens, Harmonizome dataset Tahoe Therapeutics Tahoe 100M Perturbation Atlas

Procainamide (hydrochloride) perturbation in NCI-H1792 cell line (Tahoe Therapeutics)

Set type: drug perturbation
Association: gene-drug perturbation associations by differential expression of gene following drug perturbation
Measurement: gene expression by RNA-seq

Increased expression (100):
- NAMPT (nicotinamide phosphoribosyltransferase)
- HIF1A (hypoxia inducible factor 1 subunit alpha)
- GPRC5A (G protein-coupled receptor class C group 5 member A)
- FNDC3B (fibronectin type III domain containing 3B)
- SMAD3 (SMAD family member 3)
- ELL2 (elongation factor for RNA polymerase II 2)
- SDK1 (sidekick cell adhesion molecule 1)
- EFNA5 (ephrin A5)
- RICTOR (RPTOR independent companion of MTOR complex 2)
- PELI1 (pellino E3 ubiquitin protein ligase 1)
- FHIP1A (FHF complex subunit HOOK interacting protein 1A)
- HSPA5 (heat shock protein family A (Hsp70) member 5)
- FAM13A (family with sequence similarity 13 member A)
- SIK3 (SIK family kinase 3)
- PDK3 (pyruvate dehydrogenase kinase 3)
- ATP13A3 (ATPase 13A3)
- RAB27B (RAB27B, member RAS oncogene family)
- DCBLD2 (discoidin, CUB and LCCL domain containing 2)
- GPAT3 (glycerol-3-phosphate acyltransferase 3)
- AGFG1 (ArfGAP with FG repeats 1)
- AKAP12 (A-kinase anchoring protein 12)
- ITGB1 (integrin subunit beta 1)
- USP3 (ubiquitin specific peptidase 3)
- CXCL8 (C-X-C motif chemokine ligand 8)
- RNF145 (ring finger protein 145)
- SPRED1 (sprouty related EVH1 domain containing 1)
- HSP90AB1 (heat shock protein 90 alpha family class B member 1)
- B4GALT5 (beta-1,4-galactosyltransferase 5)
- CDCP1 (CUB domain containing protein 1)
- AHR (aryl hydrocarbon receptor)
- NEK7 (NIMA related kinase 7)
- ZNRF1 (zinc and ring finger 1)
- ZFAND6 (zinc finger AN1-type containing 6)
- TFPI (tissue factor pathway inhibitor)
- ITGA2 (integrin subunit alpha 2)
- CTNND1 (catenin delta 1)
- HELZ (helicase with zinc finger)
- OGA (O-GlcNAcase)
- RPS6KA3 (ribosomal protein S6 kinase A3)
- HNRNPU (heterogeneous nuclear ribonucleoprotein U)
- RPS2 (ribosomal protein S2)
- PTBP2 (polypyrimidine tract binding protein 2)
- MT2A (metallothionein 2A)
- PPFIBP1 (PPFIB scaffold protein 1)
- ZEB1 (zinc finger E-box binding homeobox 1)
- PRRC2C (proline rich coiled-coil 2C)
- UBE2E2 (ubiquitin conjugating enzyme E2 E2)
- PHIP (PHIP subunit of CUL4-Ring ligase complex)
- RPS12 (ribosomal protein S12)
- PTK2 (protein tyrosine kinase 2)
- CTNNB1 (catenin beta 1)
- ZFR (zinc finger RNA binding protein)
- BMAL2 (basic helix-loop-helix ARNT like 2)
- RUNX1 (RUNX family transcription factor 1)
- RRAS2 (RAS related 2)
- KDM3A (lysine demethylase 3A)
- PPP2R5E (protein phosphatase 2 regulatory subunit B'epsilon)
- IL6ST (interleukin 6 cytokine family signal transducer)
- TOP2B (DNA topoisomerase II beta)
- MYO6 (myosin VI)
- MSI2 (musashi RNA binding protein 2)
- STAT1 (signal transducer and activator of transcription 1)
- PNISR (PNN interacting serine and arginine rich protein)
- GALNT2 (polypeptide N-acetylgalactosaminyltransferase 2)
- WWTR1 (WW domain containing transcription regulator 1)
- MARCHF6 (membrane associated ring-CH-type finger 6)
- ANKRD11 (ankyrin repeat domain 11)
- MXI1 (MAX interactor 1, dimerization protein)
- FBXO32 (F-box protein 32)
- RASA2 (RAS p21 protein activator 2)
- PSMD14 (proteasome 26S subunit, non-ATPase 14)
- PTBP3 (polypyrimidine tract binding protein 3)
- UGCG (UDP-glucose ceramide glucosyltransferase)
- DTNA (dystrobrevin alpha)
- EPS8 (EGFR pathway substrate 8, signaling adaptor)
- DAB2 (DAB adaptor protein 2)
- PPP2R2A (protein phosphatase 2 regulatory subunit Balpha)
- NCKAP1 (NCK associated protein 1)
- XPO1 (exportin 1)
- RARB (retinoic acid receptor beta)
- HSP90AA1 (heat shock protein 90 alpha family class A member 1)
- NAV2 (neuron navigator 2)
- MAP4K4 (mitogen-activated protein kinase kinase kinase kinase 4)
- WDR26 (WD repeat domain 26)
- OTUD7B (OTU deubiquitinase 7B)
- RPL17-C18orf32 (RPL17-C18orf32 readthrough)
- PARP8 (poly(ADP-ribose) polymerase family member 8)
- PCNX1 (pecanex 1)
- LRRFIP2 (LRR binding FLII interacting protein 2)
- CHD1 (chromodomain helicase DNA binding protein 1)
- NPC1 (NPC intracellular cholesterol transporter 1)
- FAR1 (fatty acyl-CoA reductase 1)
- NPM1 (nucleophosmin 1)
- YWHAE (tyrosine 3-monooxygenase/tryptophan 5-monooxygenase activation protein epsilon)
- TXNRD1 (thioredoxin reductase 1)
- KIAA1958 (KIAA1958)
- STK38L (serine/threonine kinase 38 like)
- FCHO2 (FCH and mu domain containing endocytic adaptor 2)
- RAB8B (RAB8B, member RAS oncogene family)
- PUM2 (pumilio RNA binding family member 2)

Decreased expression (100):
IGFBP3, LOX, FN1, VIM, TMSB10, P4HB, ITPR1, PDE4D, CD55, CAMK1D, PSD3, DPYD, SYT1, SEC31A, ABCA1, CDH13, USP34, RABGEF1, EGR1, HMGA2, HERC4, MRPS6, ABL2, GPC6, FBN1,
RAB1A, LMAN1, ARF4, ZCCHC7, DST, DDIT3, SERPINE2, COPA, ANKRD28, PITPNC1, HSP90B1, TTC3, GRB10, PHLDA1, HDLBP, EHBP1, GFPT1, HM13, SCD, ZFP36L1, MYC, MAP1B, AADAC, CUX1, HDAC9,
SUPT3H, GREB1L, CANX, GOLGA4, RAI14, MSRB3, CSGALNACT1, LOC102724023, BPTF, S100A6, NDRG1, RAB7A, DLG1, FNIP1, ARIH1, RERE, PTMA, AKAP9, SRP54, BLZF1, MYADM, LRRFIP1, MAML2, EGFR, SEC24A,
CALU, ASH1L, MORF4L2, NTN4, STC1, GAPDH, MON2, BCAT1, PAPPA, MBD5, GOLGA3, PTPRK, CACNA2D1, PRKCA, ZSWIM6, PLEKHA5, ARHGAP24, FTL, IQGAP1, NHS, MAML3, ATM, C6orf62, SCFD1, TAS2R14
